# LIG1

Organism: Homo sapiens
Source: Harmonizome dataset LINCS L1000 CMAP CRISPR Knockout Consensus Signatures
Set type: gene perturbation
Association: gene-gene associations by differential expression of gene A following perturbation of gene B
Measurement: gene expression by L1000 assay

ligase I, DNA, ATP-dependent. This gene encodes a member of the ATP-dependent DNA ligase protein family. The encoded protein functions in DNA replication, recombination, and the base excision repair process. Mutations in this gene that lead to DNA ligase I deficiency result in immunodeficiency and increased sensitivity to DNA-damaging agents. Disruption of this gene may also be associated with a variety of cancers. Alternative splicing results in multiple transcript variants. [provided by RefSeq, Jan 2014] (NCBI Entrez Gene Database, 3978)

Increased expression (250):
RPS4Y1, S100A9, S100A8, POLE2, MAMLD1, LCN2, LGALS13, KRT19, CXCL12, SSBP2, MARCKS, CASP10, DENND2D, SELL, SCGB2A1, LTF, CETN2, IFITM1, EIF1AY, METRN, CAPZA2, CLC, RNASE2, FCGBP, S100P,
SKIC8, EVI2A, S100A12, MAL, RNASE6, MYB, PCSK1N, HMGCR, TPM4, TIMM22, CTSG, ID4, NREP, CD48, GAS1, ITM2A, HACD3, NHERF1, PEG3, SCGB1D2, CD69, PRKAR2B, DCXR, PRIM1, FCN1,
BIRC5, FST, DCK, HADHA, PTPRN2, FGFR3, FCER1A, PBX1, C1QBP, OXA1L, HBD, ALOX5AP, ARL3, DOK5, YWHAE, SAMSN1, IFI44L, GPM6A, BBOX1, NUDT21, PRDX2, B3GNT2, P2RX5, ADD3, CPVL,
KDM5D, EFEMP1, RASGRP1, ASH2L, SCN3A, SCD, SAMHD1, NUP37, CRISP3, CALR, AGT, CDCA4, PBX3, GINS2, HIGD1A, GIMAP6, PDGFRA, PTPRZ1, TADA2A, RPA3, LEPR, THYN1, LXN, GSTZ1, PCLAF,
COMMD10, ADSL, ASRGL1, IFIT1, ESR1, CCNA2, ACAT2, GIMAP4, SPON1, RHOBTB3, CASP1, CDKN1B, PCGF2, VNN1, RPRD1A, ITGAE, PADI2, RBM3, KRCC1, CD2, CDK1, C1GALT1C1, ACKR3, COG2, PRG2,
GBP1, PGBD5, DDX3Y, MRPS18B, CHI3L1, BPI, TNNT1, COPS4, ASCL1, KCTD12, S100A7, PLPBP, CALB1, DLK1, ZBED8, TMEM126B, TMEM14A, LCP2, DPYD, TMEM47, MYH10, PSME1, ACOX2, TCEAL1, PTTG1,
SLC2A10, PLBD1, CEACAM8, FGL2, QPRT, S100A14, AKR7A2, PDZK1IP1, NANOG, DHDDS, DCUN1D4, KLRB1, MUC16, S1PR1, PODXL, SIRT5, DLEU1, EEF1E1, CNR1, CCNB2, MAGI2, ELANE, LMAN1, LAGE3, ARID4A,
GMNN, DEFA4, RPP40, PRDX4, CCN5, DCN, RNASE3, AZU1, FYB1, DNM1L, IFT27, ELOVL6, ASNSD1, JCHAIN, PRUNE2, RNASEH2A, SCO2, LRRN3, PSMB3, HMGB2, IFITM2, NDUFA7, MFNG, GEMIN2, SNX10,
SIVA1, ELP1, ZIC1, DERA, SSR1, LRIG1, ANXA3, CDKN2C, GCA, MCM6, HNMT, INSIG1, HAUS4, NLGN4X, GATA3, ELP4, HSBP1, APOBEC3A, TSPAN13, EIF3M, PSMD10, CFDP1, LY96, CYBB, TUBB2A,
FEZ1, LSM2, GLDC, CEP15, BPHL, GSTM3, FCGR2B, TPPP3, MCTP1, PCYOX1L, HMBS, CD38, NELL2, MDFIC, RBX1, AKT3, NAP1L3, GPR65, KLF1, JPT2, MMP12, SNRNP25, TNFSF10, ATRAID, NT5E

Decreased expression (250):
SPRED2, XIC, TIMP1, HMOX1, PRAME, KRT17, MBOAT7, SLC7A11, AMDHD2, GNAS, RRAGA, TNFRSF10B, HSPA1A, RELB, S100A2, IRS2, APOLD1, MMP1, NEAT1, AREG, KLHL24, COL6A2, TXLNA, HMGCS1, PLXND1,
TGFBI, HOPX, NPIPA1, STX4, MYH11, THBS4, RABEP2, IGF2R, GDF15, PKD1P1, KRT14, SLC20A1, SPARCL1, ACADVL, MARF1, AKAP8L, SFTPA2, CCL2, CDKN1A, SPRY4, UBE2S, STK39, MGP, CCN3, CUX1,
AQP3, IL6R, SNRNP70, PLA1A, CCL18, CEBPB, PILRB, LTBP2, MSMB, GAB2, APOD, PLPP1, NCALD, CES1, SFTPB, LIG1, FABP4, INPPL1, TRIB3, SLC16A6, PLXNA1, PRKD2, GEM, CST1, CX3CL1,
RUNX3, COL15A1, DYNLL1, TGM2, DNAJB2, RGS5, QPCT, TSPYL5, GULP1, ITPKB, DSP, PERP, RRAGD, YBX3, SFTPC, GNAI1, MVP, AKR1C2, FBN2, CXCL8, ZSWIM8, COCH, GOLGA8A, F13A1, FAM110B,
RBM26, EGR1, MAGEB2, AKR1C1, ZMAT3, VEGFD, LTBR, EIF2S3, GSTP1, CXCL2, SIK1, KDM5A, ABCG1, HGS, MET, CDIPT, LAMB3, CEP350, MARK4, WDR45, RRBP1, ITGA3, PGC, RASGRP3, HSPH1,
RETREG2, STAT3, TFPI2, EOGT, TBX3, DUSP6, MAOB, SGK1, PRSS21, POLDIP2, NDE1, IER5, PLIN2, GOLGB1, H2BC12, MMP19, SFRP1, MICALL1, FLNA, OTUD3, CADM1, CCND3, ZRSR2, MMP7, KANK1,
INSR, ANKLE2, ZNF532, CXCL1, TGFA, SOBP, ELK3, FRY, GPNMB, ARAP1, REL, VCP, PLEKHA5, ABCC5, SLCO3A1, FBXW7, SDC4, SECISBP2L, PHIP, ABHD4, ALDH1A3, UBR4, TNFAIP3, PAX5, SQSTM1,
TCF4, TXNRD1, INPP4B, CLASRP, ANGPTL4, ANKRD11, APLP2, LRPAP1, SBF1, TP63, TPM2, KLHL21, MPRIP, PCDH17, DGKD, SWAP70, ODC1, NIBAN1, CTSA, KMT5B, PER1, RNF6, VWF, G6PD, CXCR4,
BAG3, OSBPL10, NOTCH2NLA, SPINK1, BTG2, CTSL, STC2, VEGFA, IGFBP2, MAGEA1, LAMC2, HSPA2, MFAP4, IL6, PRKCZ, DMTF1, FNDC3B, TNC, KCNN4, NKX3-1, GSDME, HLX, FN1, CBX6, OFD1,
CLGN, PLEC, EMP1, CD55, ATG2A, BCL3, HOMER2, MGRN1, EIF5A, PRSS8, NCOR2, DENND4C, KAT6B, P4HB, REG1A, KDM6A, KLK11, LAMP1, AKR1B10, SLC33A1, CYB5A, TSEN34, DDIT3, GABARAPL1, ACSL1

Link: https://ncbi.nlm.nih.gov/gene/3978
